Organism: Homo sapiens
Source: Enrichr library LINCS L1000 Chem Pert
Set type: genes differentially expressed after treatment with a drug or compound
Resource: https://clue.io/

Up-regulated or higher (41):
ACSF2, ADH5, APBA1, ARID4B, ASB4, ASRGL1, ATP11B, ATP6V0E1, BLOC1S1, C2CD5, CBLL1, COX7A2, DYNC1LI2, GDI2, HLA-DRA, HNRNPA3, HUS1, INVS, JUN, KCNA2, MAGOHB, MAP2K2, MEIS3P1, MYO1F, NCR3,
NFIL3, NPEPL1, NRSN2, NRTN, PDE4DIP, PKLR, PPP1R14B, REEP4, REX1BD, RNF34, RPA1, RREB1, TRIM13, ZNF132, ZNF329, ZXDB

Down-regulated or lower (5):
STAT5B, GABBR1, ANKRA2, DKC1, DAXX

Gene set: CPC019 MCF7 24H-BRD-K64366758-10.0
